Organism: Homo sapiens
Source: Enrichr library Diabetes Perturbations GEO 2022
Set type: genes differentially expressed in disease samples or models against controls
Resource: https://appyters.maayanlab.cloud/#/Gene_Expression_T2D_Signatures

Down-regulated or lower (184):
ADAD1, ADAM33, ADGRG3, ADGRG7, ADGRL4, AK4, ALDH5A1, ANKRD34A, ANKRD42, ANO5, ANO9, APBA2, ARHGDIG, ASB16, ASXL3, ATCAY, ATP8A2, AVPR2, B3GNT2, BCL6B, C1QTNF9, CARNS1, CATSPER4, CCDC142, CCM2L,
CDH5, CFAP126, CHL1, CHRDL1, CHRNA6, CLDN15, CLEC4F, CMYA5, COL5A3, COL8A1, CREB3L1, CTRL, CYB5R2, DAO, DDI2, DLL1, DMBT1, DNASE1L2, DNMT3L, DYTN, ECEL1, EFCAB9, EPHA1, EXOC3L2, FAM124B,
FGF10, FOXA1, FRZB, FUT2, FUT7, GABRR1, GCGR, GCM2, GDAP1, GLRA2, GNG13, GP2, GPR156, GPR39, GPR88, GPRC5D, GREM1, GRIN3A, GUCY1A2, HCAR1, HLF, HOXB5, HSD17B14, IGSF1, IL17RB,
IL34, INHBB, INMT, KCNIP4, KIF2B, KIR3DL1, KLHL41, KLK10, LRRTM1, LRTM1, LUZP2, MAGEE2, MAGEL2, MAGI1, MAP3K6, MAPK4, MARVELD3, MASP1, MASP2, MEGF6, MMP21, MSC, MUC3A, MYBPH, MYH15,
NDP, NEUROD6, NODAL, NOS2, NOXRED1, NR1D1, NRG2, NUP35, NYAP1, OAS3, OLFM2, OSBPL5, PAPPA, PAPPA2, PARD6B, PBX4, PCDH19, PCDHB11, PCDHB7, PCDHB8, PCDHGA2, PCDHGA6, PCSK4, PDCD1, PGK2,
PHYHIPL, PLA2G10, PLA2G4B, PLEKHS1, POSTN, POU3F1, POU4F1, PPARGC1A, PPEF1, PRND, PRR36, PRSS23, RAB36, RADIL, RAG1, RASSF9, RGS8, RNASE1, RNF144B, RPH3A, RSPH1, S1PR5, SAMD13, SAXO4, SERPINB5,
SERTM1, SLC26A9, SLC35F4, SLC37A1, SLC5A2, SLC6A11, SORBS3, SOX10, SOX18, SPAG17, SYCE1, SYCP1, SYT17, SYT6, TBX4, TCEAL7, TEKT2, TGFBR3L, TMEM236, TMEM239, TMPRSS13, TMPRSS5, TRIM58, TRPC7, TSKS,
TSNAXIP1, TTLL9, UCP3, USP44, WFDC12, XKR5, ZBTB3, ZP2, ZPLD1

Set: GSE100067 Rag1 Mm IsletMacrophages
Study: GSE100067
